Gene list: CPC013 ASC 24H-s1040-10.0
Species: Homo sapiens
Database: Enrichr library LINCS L1000 Chem Pert
Set type: genes differentially expressed after treatment with a drug or compound
Resource: https://clue.io/

Up-regulated or higher (20):
- CYP3A43 (cytochrome P450 family 3 subfamily A member 43)
- LSM14A (LSM14A mRNA processing body assembly factor)
- GAR1 (GAR1 ribonucleoprotein)
- HSD17B11 (hydroxysteroid 17-beta dehydrogenase 11)
- CCNC (cyclin C)
- AP2S1 (adaptor related protein complex 2 subunit sigma 1)
- BRAP (BRCA1 associated protein)
- MRPL12 (mitochondrial ribosomal protein L12)
- ATP6V0C (ATPase H+ transporting V0 subunit c)
- ABCA6 (ATP binding cassette subfamily A member 6)
- ATXN7L1 (ataxin 7 like 1)
- ARHGAP35 (Rho GTPase activating protein 35)
- MARS1 (methionyl-tRNA synthetase 1)
- IFNA2 (interferon alpha 2)
- DCUN1D4 (defective in cullin neddylation 1 domain containing 4)
- ARID1A (AT-rich interaction domain 1A)
- KIAA0753 (KIAA0753)
- FRMPD4 (FERM and PDZ domain containing 4)
- PPP1R26 (protein phosphatase 1 regulatory subunit 26)
- PROS1 (protein S)

Down-regulated or lower (41):
- DRAM1 (DNA damage regulated autophagy modulator 1)
- DKFZP434A062 (uncharacterized LOC26102)
- GINS2 (GINS complex subunit 2)
- INSL4 (insulin like 4)
- DCAF11 (DDB1 and CUL4 associated factor 11)
- PPFIBP2 (PPFIB scaffold protein 2)
- ZNF821 (zinc finger protein 821)
- ZNF83 (zinc finger protein 83)
- KIF18B (kinesin family member 18B)
- EPM2A (EPM2A glucan phosphatase, laforin)
- PCLAF (PCNA clamp associated factor)
- CSF2RA (colony stimulating factor 2 receptor subunit alpha)
- ZNF93 (zinc finger protein 93)
- MAP2K2 (mitogen-activated protein kinase kinase 2)
- IGHM (immunoglobulin heavy constant mu)
- MTMR7 (myotubularin related protein 7)
- AREG (amphiregulin)
- ZNHIT1 (zinc finger HIT-type containing 1)
- GHR (growth hormone receptor)
- ARHGAP33 (Rho GTPase activating protein 33)
- ABCC6 (ATP binding cassette subfamily C member 6)
- NKAPD1 (NKAP domain containing 1)
- TGM2 (transglutaminase 2)
- ZZZ3 (zinc finger ZZ-type containing 3)
- CALY (calcyon neuron specific vesicular protein)
- POLE2 (DNA polymerase epsilon 2, accessory subunit)
- DDX19A (DEAD-box helicase 19A)
- CYTH1 (cytohesin 1)
- FTSJ1 (FtsJ RNA 2'-O-methyltransferase 1)
- HSPH1 (heat shock protein family H (Hsp110) member 1)
- PROM1 (prominin 1)
- ABL1 (ABL proto-oncogene 1, non-receptor tyrosine kinase)
- ZRSR2 (zinc finger CCCH-type, RNA binding motif and serine/arginine rich 2)
- PNMA2 (PNMA family member 2)
- NCR3 (natural cytotoxicity triggering receptor 3)
- NBR1 (NBR1 autophagy cargo receptor)
- ZPBP (zona pellucida binding protein)
- ZZEF1 (zinc finger ZZ-type and EF-hand domain containing 1)
- TAPBPL (TAP binding protein like)
- ADCY9 (adenylate cyclase 9)
- IQGAP1 (IQ motif containing GTPase activating protein 1)
